LJP006 HME1 3H-AT-7519-10
Homo sapiens, Enrichr library LINCS L1000 Chem Pert

Set type: genes differentially expressed after treatment with a drug or compound
Resource: https://clue.io/

Up-regulated or higher (59):
TSPAN7, SLCO1B3, NTS, EPCAM, CST6, SERPINF1, PEG3, F12, C1orf115, TBC1D16, NLRP2, VWF, ST3GAL5, LAP3, NMU, KRT18, GNB5, GPM6A, SULT1A1, MAGEA6, A2M, ANXA4, SCNN1A, HPGD, COMP,
TPM2, MAGEA3, COL1A2, C3, NPTX2, PSIP1, IDO1, ADH1B, COL3A1, HLA-DQA1, CYP2E1, CDH1, TARBP1, IGL, TMEM158, ST6GAL1, CP, TMEM231, SST, ISYNA1, PLBD1, CXADR, DDR2, SRPX, HOXA10,
XAF1, FKBP1B, RBP1, AEBP1, PAPSS1, H4C3, SFRP4, LYZ, GLG1

Down-regulated or lower (114):
- ABL1 (ABL proto-oncogene 1, non-receptor tyrosine kinase)
- ADAMTS1 (ADAM metallopeptidase with thrombospondin type 1 motif 1)
- ADM (adrenomedullin)
- ADO (2-aminoethanethiol dioxygenase)
- ADRB2 (adrenoceptor beta 2)
- AMOTL2 (angiomotin like 2)
- B4GALT5 (beta-1,4-galactosyltransferase 5)
- BIRC3 (baculoviral IAP repeat containing 3)
- BMP2 (bone morphogenetic protein 2)
- BTG1 (BTG anti-proliferation factor 1)
- CAB39 (calcium binding protein 39)
- CBLB (Cbl proto-oncogene B)
- CCN1 (cellular communication network factor 1)
- CCNA2 (cyclin A2)
- CD44 (CD44 molecule (IN blood group))
- CDC25A (cell division cycle 25A)
- CHIC2 (cysteine rich hydrophobic domain 2)
- CHSY1 (chondroitin sulfate synthase 1)
- COL4A5 (collagen type IV alpha 5 chain)
- CXCL1 (C-X-C motif chemokine ligand 1)
- CXCL3 (C-X-C motif chemokine ligand 3)
- DDIT4 (DNA damage inducible transcript 4)
- DLC1 (DLC1 Rho GTPase activating protein)
- DNAJB1 (DnaJ heat shock protein family (Hsp40) member B1)
- DST (dystonin)
- DUSP4 (dual specificity phosphatase 4)
- DUSP5 (dual specificity phosphatase 5)
- DUSP6 (dual specificity phosphatase 6)
- DUSP7 (dual specificity phosphatase 7)
- EHD1 (EH domain containing 1)
- EIF5 (eukaryotic translation initiation factor 5)
- ELL2 (elongation factor for RNA polymerase II 2)
- FEM1C (fem-1 homolog C)
- FHL2 (four and a half LIM domains 2)
- FOSL1 (FOS like 1, AP-1 transcription factor subunit)
- FOXJ3 (forkhead box J3)
- GADD45B (growth arrest and DNA damage inducible beta)
- GGNBP2 (gametogenetin binding protein 2)
- GPATCH8 (G-patch domain containing 8)
- GSPT2 (G1 to S phase transition 2)
- HAS2 (hyaluronan synthase 2)
- HBEGF (heparin binding EGF like growth factor)
- HILPDA (hypoxia inducible lipid droplet associated)
- HMGA2 (high mobility group AT-hook 2)
- HMOX1 (heme oxygenase 1)
- HOXA5 (homeobox A5)
- HSPA6 (heat shock protein family A (Hsp70) member 6)
- IL6 (interleukin 6)
- ISG20 (interferon stimulated exonuclease gene 20)
- JUN (Jun proto-oncogene, AP-1 transcription factor subunit)
- KEAP1 (kelch like ECH associated protein 1)
- KRT14 (keratin 14)
- LAMB3 (laminin subunit beta 3)
- LAMC2 (laminin subunit gamma 2)
- LDLR (low density lipoprotein receptor)
- LPAR1 (lysophosphatidic acid receptor 1)
- MAFF (MAF bZIP transcription factor F)
- MARCKS (myristoylated alanine rich protein kinase C substrate)
- MAT2A (methionine adenosyltransferase 2A)
- MCL1 (MCL1 apoptosis regulator, BCL2 family member)
- MKNK2 (MAPK interacting serine/threonine kinase 2)
- MME (membrane metalloendopeptidase)
- MTCL1 (microtubule crosslinking factor 1)
- MYC (MYC proto-oncogene, bHLH transcription factor)
- NEDD9 (neural precursor cell expressed, developmentally down-regulated 9)
- NEFM (neurofilament medium chain)
- NFIL3 (nuclear factor, interleukin 3 regulated)
- NFKB1 (nuclear factor kappa B subunit 1)
- NFKBIA (NFKB inhibitor alpha)
- NRIP1 (nuclear receptor interacting protein 1)
- NUP62 (nucleoporin 62)
- PDGFA (platelet derived growth factor subunit A)
- PHLDA1 (pleckstrin homology like domain family A member 1)
- PLAU (plasminogen activator, urokinase)
- PLK2 (polo like kinase 2)
- PLPP3 (phospholipid phosphatase 3)
- PMM2 (phosphomannomutase 2)
- PTHLH (parathyroid hormone like hormone)
- PTX3 (pentraxin 3)
- RBM15 (RNA binding motif protein 15)
- RCAN1 (regulator of calcineurin 1)
- RELB (RELB proto-oncogene, NF-kB subunit)
- RGS2 (regulator of G protein signaling 2)
- RHOB (ras homolog family member B)
- RNMT (RNA guanine-7 methyltransferase)
- RRAGC (Ras related GTP binding C)
- SACS (sacsin molecular chaperone)
- SDC4 (syndecan 4)
- SGK1 (serum/glucocorticoid regulated kinase 1)
- SLC30A1 (solute carrier family 30 member 1)
- SLC7A11 (solute carrier family 7 member 11)
- SMAD3 (SMAD family member 3)
- SNAI2 (snail family transcriptional repressor 2)
- SNX11 (sorting nexin 11)
- SPOCK1 (SPARC (osteonectin), cwcv and kazal like domains proteoglycan 1)
- SPRY2 (sprouty RTK signaling antagonist 2)
- SUV39H1 (SUV39H1 histone lysine methyltransferase)
- SYNJ2 (synaptojanin 2)
- TGFBR3 (transforming growth factor beta receptor 3)
- TGIF1 (TGFB induced factor homeobox 1)
- THBS1 (thrombospondin 1)
- TIPARP (TCDD inducible poly(ADP-ribose) polymerase)
- TLE1 (TLE family member 1, transcriptional corepressor)
- TNFAIP3 (TNF alpha induced protein 3)
- TNFAIP6 (TNF alpha induced protein 6)
- TNFAIP8 (TNF alpha induced protein 8)
- TNFRSF11B (TNF receptor superfamily member 11b)
- TXLNA (taxilin alpha)
- UPP1 (uridine phosphorylase 1)
- WEE1 (WEE1 G2 checkpoint kinase)
- XBP1 (X-box binding protein 1)
- YTHDF1 (YTH N6-methyladenosine RNA binding protein F1)
- ZFP36L2 (ZFP36 like 2 zinc finger CCCH-type)
- ZNF22 (zinc finger protein 22)
